Organism: Homo sapiens
Source: Harmonizome dataset NIBR DRUG-seq U2OS MoA Box Gene Expression Profiles
Set type: drug perturbation
Association: gene-drug perturbation associations by differential expression of gene following drug perturbation
Measurement: gene expression by RNA-seq

Increased expression (7):
RPS27, RPS13, PHPT1, TRIM56, RPLP0, TOMM5, AKR1B1

Decreased expression (12):
DCP1A CCNY ARFGAP1 NADSYN1 CORO7-PAM16 TMEM50B HAUS8 UNC13D SLC67A1 SH3BP1 ANAPC11 STK25

Set: AC-77-VS60_0.1uM
Dose=0.1uM, Reserpine, Vesicular Monoamine Transporter 2 (VMAT2) Inhibitors;Norepinephrine Uptake Inhibitor targeting SLC18A1, SLC18A2 (Novartis, 5770)
Link: https://pubchem.ncbi.nlm.nih.gov/compound/5770
